Gene set: MGS878 Murine age40wk heart abdominal aortic constriction 6mo ranolazine treated 2mo v WT GSE25766
Species: Mus musculus
Database: Enrichr library SysMyo Muscle Gene Sets
Study: GSE25766
Set type: genes differentially expressed in disease samples or models against controls
Resource: http://sys-myo.rhcloud.com/

Down-regulated or lower (39):
Alas2, Arrdc2, Bpgm, Ccn2, Cebpb, Cebpd, Chac1, Dbp, Ddit4, Depp1, Egr1, Epn3, Fam107a, Fam117b, Fasn, Fos, Gm8186, Hspa1a, Hspa1b, Impdh2-ps, Ipo13, Kcne1, Klf15, Lypd2, Map3k6,
Mcf2l, Phlda1, Pim3, Ramp1, Rgcc, S100a8, Sars2, Shld1, Thrsp, Timp4, Tmem82, Tmx1, Tnnt1, Ubxn1
